STC1
Homo sapiens, Harmonizome dataset CM4AI KOLF21J CRISPRi Gene Perturbation Atlas

Set type: gene perturbation
Association: gene-gene perturbation associations by differential expression of gene A following perturbation of gene B
Measurement: gene expression by RNA-seq

Increased expression (259):
TXLNB, GRID2, FADS6, SYNGR4, RBM20, TOPAZ1, TNIP3, CASS4, GATA4, PRR35, DDTL, MYBPC1, CD5, CXCL16, SCGN, AKR7L, SLC6A4, YIPF7, REELD1, CCDC178, RPS21-DT, HPCAL4, COXFA4L2, MYO16, SLCO1C1,
SH2D6, SLC25A41, DMRTC1B, GJB4, FCGR3A, UCP1, RAX, UGT1A9, UGT1A7, AGTR1, CYB5R4, FGF21, DBH, DBP, ANXA2R, PRICKLE4, ZEB2, CRB1, RASSF10, LRRC37B, DLX4, SLC22A6, LOC105378220, OR6B1, MEIKIN,
HBM, CRYGB, PRDM16, BFSP2, ZNF799, TRPV5, PAX6, TYRP1, BRK1, RHOJ, LILRB5, SGCA, CYP4A22, TMEM132C, HCRTR2, CYP26A1, COXFA4L3, GBP6, PROP1, MGAT4D, TBC1D3L, C1QTNF9B, CHUK, COL3A1, LMNTD1,
ASB8, ASB4, FCMR, DEFB108B, STING1, RETREG2, OR56B2, CIMIP2A, CIMIP2C, RLIG1, CIMAP1D, CFAP97D2, GSTT4, SLC49A3, PLPP4, TBXT, LORICRIN, IMPG2, ZNF705D, HAPLN2, CBLN3, FCER2, SNX25, CLDN9, PTTG2,
LSM14A, SYCP1, NDRG1, SIX4, HLF, NHLRC4, CGREF1, TLR7, ABCA9, PRDM6, DYNAP, TTC7B, GDF9, VCX3A, INSRR, OR2L2, OR2L5, PRRT4, TFEB, FAM90A26, MAP3K19, VWA3B, LYL1, ISL2, CCDC77,
SLC22A24, PDZRN4, FAM135B, SIRPG, CHRNA6, SAMD9, TBX1, MUCL1, ENTPD3, KLF4, TBC1D10C, KLHL42, SLC32A1, HOXD1, FAM177B, KCNF1, HTR1E, TRIM50, RANBP3L, FAM209A, UTS2R, HLA-DQA1, ITGB3, LY6G6D, EHMT1,
PHGR1, FAIM2, SERPINB6, LHPP, PLA2G2C, LAMB3, LRRN4, PHACTR3, ART1, IRAK1BP1, TAF4B, TG, REP15, TPPP2, DLX6, JARID2, IBSP, LHX9, PSG3, CD24, RGS8, DCT, SLC6A12, NOX1, MS4A7,
SLC7A4, CARD9, CSTA, PDCD1, PCDHGB2, TFAP2A, CH25H, C18orf63, DNAH12, DENND4A, HS3ST6, OR56A3, EDN1, SLITRK1, C14orf180, CDCP2, CCNO, CLRN2, DMRTC1, GRAP2, LAMP5, TMEM132E, PCYOX1L, CD226, RAD51AP2,
FITM1, NTN4, NDNF, PRKG1, TLCD2, TMEM213, CCDC68, DPAGT1, SMIM8, NT5DC4, FGR, PLXNA3, LY6G5C, SERPINE1, BTN3A3, PCNP, MEGF8, YTHDF1, EML5, EPHA8, CERS5, KIAA0825, PPP1R12B, SZRD1, RALGAPA2,
SPPL3, BRIP1, STOX1, RGPD2, RWDD2B, FOXA3, SRSF10, ZNF280C, SLC10A3, SKI, PTDSS2, CHST12, SLC25A24, KLHL9, UBXN8, TOP3A, NIPAL3, SEZ6L2, ASCC3, ARHGEF40, ZNF423, RLF, RBM15B, TMEM203, LSM11,
GMEB1, SLC30A5, THOC7, MRPS15, ZCCHC3, HMGCR, TSLIG1, ESYT3, KIZ

Decreased expression (141):
MOK EIF4A1 EEF1AKMT3 SETBP1 DDA1 CREG2 IFI16 PIK3R1 EIF3CL CYP3A43 PAK3 CCDC17 ZNF703 MSX1 SMAD9 TMEM102 ARHGAP15 VCX3B CSPG4 MGST3 ABCA13 POU3F2 CDYL2 GHRH A4GALT
ZNF491 TP73 DLAT SLC6A2 SUSD2 TRPV4 IRS1 MYBPHL KLHL35 NT5E TERF1 ZNF660-ZNF197 CLCN2 CPLX1 GSTT2 IQCE GPR61 UNC93A TEAD4 PPID ADCY4 COL16A1 PANK3 ILDR2 RIBC1
DHRS13 TSPAN16 ADGRL4 BACC1 EVI2A OR52P1 KLK13 BCO1 FIBIN TBX10 HSPA1L CRYBB3 SLC52A2 RSPH10B2 TREH MBIP RPS7 FOXN4 DYNLT3 CCDC39 C4orf51 CLDN18 RPS16 FAM229B SIPA1L2
STK25 NAA35 LRCH1 KCNQ3 EGFL6 DEUP1 GABRB1 TMC8 ZCCHC8 SYNGR1 PLK3 SGK2 TRAPPC12 TSLIG3B SOX13 PAF1 NPFFR2 NR1D1 NDUFS1 SMARCAD1 ZNF710 HNRNPA0 METAP2 VPS39 FBXO22
ZNF557 LETMD1 PDCD2L BMAL1 NACC2 TNFRSF25 PES1 DDR2 NPTX2 INF2 TRIM5 SNF8 SELENOT CDK2AP1 PICALM HSD17B14 COL8A2 TAC1 RBM3 DCLK3 JPH1 HENMT1 MAP3K1 SCYL2 NPY5R
TRIM45 GEMIN6 MACO1 ANKRA2 KCNB2 ZNF667 PDPR RPLP0 ERO1B CCDC93 TWF1 PYCARD COL4A1 ELN HSPA12B MAD2L1
